Organism: Homo sapiens
Source: Harmonizome dataset Tahoe Therapeutics Tahoe 100M Perturbation Atlas
Set type: drug perturbation
Association: gene-drug perturbation associations by differential expression of gene following drug perturbation
Measurement: gene expression by RNA-seq

Increased expression (100):
ANXA1 LMO7 FLNB KRT6A TRIO MYOF HSP90B1 EMP1 MTSS1 EZR NFATC2 INTS6 RAI14 MBNL2 IL1RAPL1 MEF2A HSPA5 SLC35F3 ASPH SEC31A EEF2 KCNMA1 PSD3 ENO1 PRELID2
COPA DSPP TPM3 GPRC5A ADAMTS16 FNIP1 MACF1 PDLIM5 ESYT2 SLC5A3 ABL2 SUCO CTNNA1 GRB10 MBNL1 HSP90AB1 CANX DST DPYD COPB1 CALR KLF5 NPM1 ITGA2 MXI1
GOLGB1 ARRDC3 SQSTM1 DIS3 OGA APP AKAP13 RBM39 RND3 HIVEP3 PABPC1 ERRFI1 NRIP1 SRRM1 CLU IFIT2 PTK2 TSC22D1 GFPT1 HERC4 HNRNPU AKAP9 ATP1B1 PPFIBP1 MYH9
YWHAZ DOK5 TTC3 ALCAM HMGA2 ASAP2 ANO6 PPP1R15A PJA2 KMT2C ITCH PODXL NAB1 COG5 LNPEP PTTG1IP STAU1 BZW1 RICTOR ASAP1 HUWE1 QKI CLIC4 SERINC3 CALU

Decreased expression (100):
GAPDH, RPS21, MT2A, TMSB10, POTEF, TIMP3, PPDPF, RPLP1, RPS6, RPLP2, RPL11, LOC112694756, S100A9, IFITM3, TPT1, RPS13, RPS8, CYB5R3, RPS14, FOSL1, PTMA, FOXO1, RPS19, KCNK1, PSMA7,
S100A6, SH3BGRL3, YWHAB, IFITM1, IFI27, RPL35A, HLA-B, FTL, RPL31, RPL9, S100A2, RPL37, BCL2L1, RPL34, MT1X, RPLP0, RPL27A, HSP90AA1, RPS23, CNRIP1, RPL36, ATP5F1B, CDKN2A, SULF1, RPL19,
MDK, RPL35, IFI6, FTH1, PFN1, RPS5, S100A11, RPL23, ACTN4, ITGA3, RPL36A, RPL8, RPS20, RPS27, COX4I1, EFHD2, GUK1, RPS15, KRT19, TAGLN2, RPS4X, RPL39, RPL12, ZMYND8, S100A10,
RPL32, YBX1, DDAH1, HSD17B2, ASTN2, RPL30, WSB1, RPS25, ISG15, LAMA5, UQCRB, RPL37A, LMNA, PKM, RPL28, TINAGL1, IGFBP4, ADRM1, HMGA1, RPS24, ARHGAP29, ARPC1B, CD59, OSMR, LUZP1

Gene list: γ-Oryzanol_Hs 766T
γ-Oryzanol perturbation in Hs 766T cell line (Tahoe Therapeutics)
